Organism: Homo sapiens
Source: CM4AI KOLF21J CRISPRi Gene Perturbation Atlas, Harmonizome

Up-regulated genes (238):
WFDC6, NPIPB12, SFTPB, CATIP, ATP8B4, ATF7IP, HMGCLL1, ZNF404, EIF2S3B, MCM3, NOTCH4, SDSL, TBC1D9, TP63, ADRB1, OR10AG1, STX18, BCL2L15, C16orf78, SLC6A3, ABCC12, ZNF155, SPRR2D, LLGL2, TNFRSF13B,
NANOS2, SLC2A2, CCDC152, SLC23A1, ETV6, LRRC19, DMBX1, C8orf74, TBL2, PKDREJ, RSPH6A, WDR64, IQCJ, SAMD15, KCNK7, PTDSS1, TUBB8, LOXHD1, PLA2G4E, CCR9, ERVW-1, KCNU1, PLCH2, OTULIN, DMRT1,
MPP7, POF1B, CDC25C, PAGE4, CST1, P2RY6, MYOM3, RPEL1, FCER1G, KRT222, AQP4, IL25, C11orf87, C11orf52, HCRT, DRC9, OR51M1, NOD2, PDIA5, CNTNAP3C, NPIPA9, ZCCHC18, CARD10, TBXA2R, FAM177B,
RPL3L, TFF2, PLSCR2, SAMD11, SCG2, OR2A12, APEH, ZNF556, PIGZ, EPPIN, TMEM52, BHLHE40, FSCN2, C6orf118, PARP10, ACKR1, ZNF512B, SLC31A2, EDN2, ADD3, TNR, TREML1, DNMT3B, SYT11, TMEM121,
PRAG1, PCDHGB3, DUSP8, LRIF1, PBOV1, DIO1, SLC8A3, CLIC5, SIAH3, DEFB105A, GPR151, SRARP, ASB5, NR1H4, TMEM125, ZBTB34, TRPV6, CFAP52, RNF224, LIG4, CXCL16, DRD4, ABLIM3, GOLGA8K, SLC13A5,
GSTT4, TRPV2, VENTX, CAMK2A, PMFBP1, PCDHGB1, AGXT2, UBR4, PRXL2A, GPR20, ROBO4, TBX15, RELT, C2orf72, HAVCR1, TTC16, INPP5E, BFSP2, PPP1R14C, LOC124902436, MS4A13, PCDHGA4, APEX2, PRTFDC1, TBC1D10C,
VN1R2, OPRL1, SEMG1, CALHM1, NPIPB9, TAS2R31, SPATA25, SLC46A2, SERPINB8, TMEM176A, BMX, PTPRN2, SCNN1B, ATXN2, MUSTN1, RERGL, NANP, CTXND1, BCKDHB, LIME1, BACH1, TSGA13, ERICH6, SERPINI2, PTGDS,
NEU4, AGAP3, KCNE2, OR10A2, SKA3, MSANTD7, TNFRSF11B, SLA2, HIGD2B, SMPD3, THTPA, GPR146, ETS1, LOC124904542, OLIG1, EIF3CL, AKR1D1, LRP8, ANKRD63, CD48, PVRIG, PATE4, S100G, C9orf152, IHO1,
TGM4, TRPC5OS, DNAAF1, PTGER2, APBB2, SDCBP, RXFP1, SEL1L2, SMIM31, TAS1R1, SERPINB5, ADGB, TRANK1, FOXS1, TFB1M, CST7, PRMT5, WWOX, OPRK1, AGT, EGFL6, NAT2, ARMC9, USP31, ITK,
AKAP13, CCDC88C, HES7, IL21R, NPIPA6, OVOL1, KCNG2, WEE2, P2RX1, OR2A7, CHRNA4, SKI, SP100

Silenced gene: CCDC47
